Gene list: Rimonabant (Hydrochloride)_NCI-H2347
Species: Homo sapiens
Database: Harmonizome dataset Tahoe Therapeutics Tahoe 100M Perturbation Atlas
Description: Rimonabant (Hydrochloride) perturbation in NCI-H2347 cell line (Tahoe Therapeutics)
Set type: drug perturbation
Association: gene-drug perturbation associations by differential expression of gene following drug perturbation
Measurement: gene expression by RNA-seq

Increased expression (100):
- HSP90AB1 (heat shock protein 90 alpha family class B member 1)
- HSP90AA1 (heat shock protein 90 alpha family class A member 1)
- NPM1 (nucleophosmin 1)
- VEGFA (vascular endothelial growth factor A)
- MYH9 (myosin heavy chain 9)
- BHLHE40 (basic helix-loop-helix family member e40)
- POTEF (POTE ankyrin domain family member F)
- ASPH (aspartate beta-hydroxylase)
- EEF1A1 (eukaryotic translation elongation factor 1 alpha 1)
- TPM3 (tropomyosin 3)
- CALR (calreticulin)
- TMSB4X (thymosin beta 4 X-linked)
- EEF2 (eukaryotic translation elongation factor 2)
- HNRNPH1 (heterogeneous nuclear ribonucleoprotein H1)
- MYL6 (myosin light chain 6)
- HSPA8 (heat shock protein family A (Hsp70) member 8)
- HDGF (heparin binding growth factor)
- PTMA (prothymosin alpha)
- RNF145 (ring finger protein 145)
- MSN (moesin)
- TOP2A (DNA topoisomerase II alpha)
- UBA6 (ubiquitin like modifier activating enzyme 6)
- KRT18 (keratin 18)
- FNDC3B (fibronectin type III domain containing 3B)
- UBC (ubiquitin C)
- TRIO (trio Rho guanine nucleotide exchange factor)
- HNRNPA1 (heterogeneous nuclear ribonucleoprotein A1)
- NAV2 (neuron navigator 2)
- APLP2 (amyloid beta precursor like protein 2)
- ARRDC3 (arrestin domain containing 3)
- PCBP2 (poly(rC) binding protein 2)
- RPL4 (ribosomal protein L4)
- RPS3 (ribosomal protein S3)
- CTNNB1 (catenin beta 1)
- RPS12 (ribosomal protein S12)
- HNRNPA2B1 (heterogeneous nuclear ribonucleoprotein A2/B1)
- RHOA (ras homolog family member A)
- TNIP1 (TNFAIP3 interacting protein 1)
- EIF4G2 (eukaryotic translation initiation factor 4 gamma 2)
- SET (SET nuclear proto-oncogene)
- FXR1 (FMR1 autosomal homolog 1)
- DNAJC5 (DnaJ heat shock protein family (Hsp40) member C5)
- RPL3 (ribosomal protein L3)
- HMGB2 (high mobility group box 2)
- ENO1 (enolase 1)
- HNRNPU (heterogeneous nuclear ribonucleoprotein U)
- PRRC2C (proline rich coiled-coil 2C)
- ADAM9 (ADAM metallopeptidase domain 9)
- HNRNPM (heterogeneous nuclear ribonucleoprotein M)
- CTNNA1 (catenin alpha 1)
- AHNAK (AHNAK nucleoprotein)
- DHX15 (DEAH-box helicase 15)
- PPP1R15A (protein phosphatase 1 regulatory subunit 15A)
- RPL7 (ribosomal protein L7)
- MAL2 (mal, T cell differentiation protein 2)
- LDHA (lactate dehydrogenase A)
- PKM (pyruvate kinase M1/2)
- PTP4A2 (protein tyrosine phosphatase 4A2)
- KRT7 (keratin 7)
- GPRC5A (G protein-coupled receptor class C group 5 member A)
- EIF4G1 (eukaryotic translation initiation factor 4 gamma 1)
- KTN1 (kinectin 1)
- HNRNPDL (heterogeneous nuclear ribonucleoprotein D like)
- ZFP36L1 (ZFP36 like 1 zinc finger CCCH-type)
- EEF1G (eukaryotic translation elongation factor 1 gamma)
- DSPP (dentin sialophosphoprotein)
- LAMC2 (laminin subunit gamma 2)
- NFKBIA (NFKB inhibitor alpha)
- TBL1XR1 (TBL1X/Y related 1)
- PLEC (plectin)
- PTK2 (protein tyrosine kinase 2)
- RPL5 (ribosomal protein L5)
- GRB10 (growth factor receptor bound protein 10)
- FAM13A (family with sequence similarity 13 member A)
- PAPOLA (poly(A) polymerase alpha)
- SRRM2 (serine/arginine repetitive matrix 2)
- MATR3 (matrin 3)
- RPS17 (ribosomal protein S17)
- DYRK1A (dual specificity tyrosine phosphorylation regulated kinase 1A)
- NUP58 (nucleoporin 58)
- HNRNPR (heterogeneous nuclear ribonucleoprotein R)
- MSMO1 (methylsterol monooxygenase 1)
- P4HB (prolyl 4-hydroxylase subunit beta)
- PDIA6 (protein disulfide isomerase family A member 6)
- NUCKS1 (nuclear casein kinase and cyclin dependent kinase substrate 1)
- CKAP5 (cytoskeleton associated protein 5)
- CCNL1 (cyclin L1)
- IRF6 (interferon regulatory factor 6)
- DDIT4 (DNA damage inducible transcript 4)
- DCBLD2 (discoidin, CUB and LCCL domain containing 2)
- RPL14 (ribosomal protein L14)
- PLAU (plasminogen activator, urokinase)
- BNIP3L (BCL2 interacting protein 3 like)
- DSTN (destrin, actin depolymerizing factor)
- RACK1 (receptor for activated C kinase 1)
- HMGB3 (high mobility group box 3)
- RPL17-C18orf32 (RPL17-C18orf32 readthrough)
- MIER1 (MIER1 transcriptional regulator)
- PPP4R1 (protein phosphatase 4 regulatory subunit 1)
- B4GALT5 (beta-1,4-galactosyltransferase 5)

Decreased expression (100):
GAPDH HSPA5 FTL FN1 RPL35A IGFBP3 TMSB10 ACTG1 LMO7 ZSWIM6 RAB7A LOC112694756 CD55 SMURF1 ABL2 RPL34 TPT1 CD2AP ALCAM ARF1 IFI16 TMEM263 BLZF1 GNAS NPEPPS
S100A6 AFF4 ARID4B EGR1 IFI6 ARIH1 KDM5B UBE2H SEC31A MYO1E NIPBL EXT1 ERBIN OCLN KLHL24 PALLD UGDH JMJD1C TSC22D2 HMGA1 TXNIP ELL2 ARHGAP5 CRABP2 FNIP1
FBXO11 H1-0 ANKRD17 PARP14 EPS8 S100A10 GNB1 IL6ST LIMCH1 TNFRSF21 FBXO34 RAB1A BRAF NEK7 RAB11FIP1 COPB2 VGLL3 FBXL2 NDRG1 TJP1 ERC2 EIF1 RPLP1 ANKHD1 SOX4
NCOA7 UBAP1 BDP1 NR3C2 TMEM123 MON2 PPP2R3A RABGEF1 ARHGAP20 SH3RF1 CEP95 EFNA5 SEC22A TNFRSF10D SMIM14 NF1 IFITM3 DLG1 ATOSA USP53 FTH1 NEDD4L INPP5F MACC1 OSMR
